Set: BRD-K51918615_-666_MCF7_6.0_h_10.0_um
Species: Homo sapiens
Database: Harmonizome dataset LINCS L1000 CMAP Signatures of Differentially Expressed Genes for Small Molecules
Set type: small molecule perturbation
Association: gene-small molecule associations by differential expression of gene following small molecule perturbation
Measurement: gene expression by L1000 assay

Increased expression (39):
1060P11.3, AKAP12, AKAP8L, ANKRD10, ANXA3, ATP1B1, BCL6, BNIP3L, CCNG2, CDKN2A, COCH, DDIT4, DESI2, DHCR24, DUSP4, FADS1, HERC6, HMGCS1, IGF2BP3, INSIG1, KHDC4, LDLR, LPIN2, MAP2K3, MSMO1,
NIBAN1, NR2F1, OSBPL10, PDGFC, RBP1, SIAH2, SLC30A1, SMAD3, STK17A, TACSTD2, TM4SF1, WEE1, ZEB2, ZFP36L1

Decreased expression (21):
MMP9, SRSF7, MMP12, HNRNPA0, MAP7, CD93, POSTN, ENPP2, SLC7A7, PEG3, FLNB, MGP, CHI3L1, CNPY3, CCDC85B, CD14, ITGB2, PCK1, PODXL, FCGBP, H4C3
